Organism: Homo sapiens
Source: Harmonizome dataset LINCS L1000 CMAP Signatures of Differentially Expressed Genes for Small Molecules
Set type: small molecule perturbation
Association: gene-small molecule associations by differential expression of gene following small molecule perturbation
Measurement: gene expression by L1000 assay

Increased expression (80):
SLC35E2B NPY1R IFRD1 SYT1 TNFSF10 PRUNE2 RNASE6 AKR1C3 1060P11.3 SLC7A7 ZNF451 STX1A CNR1 ARL4A CDKN1C OSBPL1A NIBAN1 H2BC8 H2AC6 ANKRD10 C1S PEG10 MFAP5 RSRP1 IFI6
TCIM CXCL12 KRT19 MDFIC NCOA2 IFI44L NOTCH2NLA PTPN13 SLC38A2 C1R RGS2 CROCCP2 CEBPD EPHA4 CCNG2 H2BC21 KHDC4 TPBG CYP1B1 H2BC12L CD302 MAP3K8 NFKBIA MGP IGF1R
H2BC5 WARS1 DCN PTGIS CMAHP TOB1 NUPR1 TARBP1 H2BC12 TRPS1 LOC100505650 POSTN SRSF7 TSC22D3 H1-2 ABHD4 NBPF10 EFEMP1 FNBP1 FRZB HSPA6 N4BP2L2 SOX4 LETMD1 PKD1P1
TMT1A JCHAIN IRS2 CDKN1B LUM

Decreased expression (67):
PNP CXCL8 EIF5A IL1B B4GALT5 FOSL1 MAT2A TNFRSF1A CSNK1E CEACAM5 SERPINB2 PTGS2 CNN2 MUC5AC ELAVL1 MAGEA6 PHLDA1 HCAR3 CDC25A KRT13 RCAN1 PRKCD PI3 MAGEA12 SDC4
OLFM4 CCND1 SPP1 MAP2K3 LSM6 ETS1 TGFA ANXA3 HK2 CDK6 STC1 IL1RN DUSP14 LEF1 SPRR2B ADO SPRR1A LCN2 PPIF MME MAFF SMAGP INHBA NDUFC1 SERINC5
SLC2A3 SERPINB3 SERPINB1 MAGEA3 G0S2 F2RL1 HAS2 HMGA2 KRT4 ITGA6 SPRR3 HBEGF SERPINB9 CBFB PHLDA2 CCL20 S100A7

Gene list: BRD-K02708799_GSK-1059615_HME1_3_h_3.33_um
